Organism: Homo sapiens
Source: Enrichr library Sciplex Drug Perturbation Signatures 2025
Set type: genes differentially expressed after treatment with a drug or compound
Resource: https://jaspar.elixir.no/

Up-regulated or higher (500):
ABCA12, ABCC5, ABHD11, ABHD12, ACSS2, ACTN1, ADAMTS19, ADCY1, ADCY9, AFDN, AFF1, AHNAK, AK1, AKAP9, ALCAM, ALDH1A2, AMOTL1, ANAPC11, ANK3, ANKFY1, ANKRD50, ANXA11, ANXA6, AP1S3, ARFGEF2,
ARHGAP12, ARHGAP24, ARID5B, ARIH2, ARL6IP1, ARRDC3, ARRDC4, ARSD, ATOSA, ATP11C, ATP5F1E, ATP6AP1, ATP8B1, ATRNL1, AVL9, BAG1, BASP1, BAZ2B, BBS9, BCAS1, BCAS3, BCAS4, BCL2, BCL9L, BLTP1,
BLVRB, BRD2, CACNB2, CALCR, CALR, CALU, CAPN9, CCDC170, CCSER2, CD164, CD24, CD47, CD55, CD9, CDH18, CEMIP2, CFLAR, CHD6, CITED2, CLDN3, CLDN4, CLIC3, CLOCK, CLTC, CLU,
CMTM6, CMYA5, CNOT4, CNOT6, COBL, COBLL1, COL12A1, COPG1, CORO1B, COX6C, CPEB2, CREBBP, CREBRF, CRYBG1, CSNK1G1, CSRP1, CTNNA3, CTNND2, CUX1, CYP1B1, CYP20A1, DCAF12, DCAF7, DCDC2, DCP1A,
DDX3X, DEPTOR, DHCR7, DNAAF9, DNAJC10, DNM1, DPP9, DPYD, DSCAM, DST, DSTN, DTNA, DUSP16, DYNC1H1, DYNC1I2, DYNC2I1, EEIG2, EFCAB13, EFCAB14, EFHC1, EFR3A, EHMT1, EIF2AK3, ELAPOR1, ELF3,
ELOVL2, ELOVL5, ELOVL6, ENSA, ENTREP1, EPB41L1, EPB41L5, EPHA6, ERBB3, ERBB4, ERC1, ERC2, ERLIN2, EVL, EXT1, FAM174B, FARP1, FASN, FBP1, FBXL2, FDFT1, FDPS, FGFR2, FHIT, FOSL2,
FOXO3, FRAS1, FRMD5, FTH1, FTL, FXR1, FXYD3, FZR1, GAB2, GATA3, GCC2, GFPT1, GFRA1, GHR, GIGYF2, GLCCI1, GLG1, GNA13, GNAS, GNB1, GNGT1, GOLGA2, GOLGA3, GOLGA4, GOLGB1,
GOLPH3L, GPR137C, GREB1, GTF3A, GTF3C3, GULP1, H2BC5, H2BC8, HACL2, HEATR5A, HEATR5B, HIPK2, HLA-E, HMCN1, HMGCR, HMGCS1, HMGN1, HP1BP3, HS3ST3A1, HS6ST1, IBTK, ICA1, IDI1, IER3, IFI27,
IFI6, IL1RAPL2, INSIG1, IRF2BPL, IRS1, ISG20, ITCH, ITPK1, ITPR2, ITPRID2, JAK2, JMJD1C, KANSL1, KAT2B, KDM2A, KIAA0319L, KIAA1191, KIDINS220, KLF6, KLHL24, KLK11, KMT2C, KMT2E, KMT5B, KRT19,
LAMA4, LARGE1, LARP4B, LDLR, LGALS3, LGALS3BP, LIMA1, LIN7A, LMBR1, LMTK2, LPIN1, LPP, LRCH3, LRMDA, LRP10, LRRFIP1, LTBP1, LURAP1L, LUZP1, LYPD6, LYPD6B, MALRD1, MAN1A1, MAPK3, MAST4,
MB21D2, MBTD1, MDGA2, MEAF6, MED13, MED13L, MGST1, MIA3, MICU1, MIPOL1, MKNK1, MKNK2, MLPH, MLYCD, MMP16, MON2, MPP2, MTDH, MTUS1, MUC1, MUSK, MVD, MXD4, MYLIP, MYO16,
MYO1E, MYO5A, MYO6, MYOF, NAALADL2, NAV1, NBEA, NBEAL1, NCAM2, NECAB1, NEDD9, NFE2L2, NINL, NMD3, NOS1AP, NPC1, NPEPPS, NQO1, NR3C1, NR4A1, NRCAM, NRG3, NUCB2, NUFIP2, OGA,
OGDH, OPHN1, OST4, P2RX4, PARD3B, PCDH7, PCED1B, PCLO, PCMTD1, PCYOX1, PDCD4, PDIA3, PER2, PFKFB4, PGPEP1, PGR, PHF3, PHIP, PIAS1, PIK3C2A, PJA2, PKIB, PLXDC2, PODXL, PPDPF,
PPM1H, PPM1K, PPP1R15B, PPP2R5A, PPP2R5E, PREX1, PRKAR1A, PRLR, PRSS23, PRSS8, PRXL2A, PSEN1, PSMA3, PTMS, PTPN13, PTPRG, PTTG1IP, QPRT, R3HDM2, RAB10, RAB30, RABAC1, RABGAP1L, RAD23B, RASSF8,
RBL2, RBM47, RDH11, RDX, REV3L, RGS6, RHOB, RHOBTB3, RNF115, RNF213, RNF43, RPS11, RPS15, RPS6KA2, RPS6KA3, RTN3, RUNX1, S100A14, SAMD12, SAMTOR, SCARB2, SCD, SCRN1, SEC16A, SEC23A,
SEC31A, SERINC5, SFTPA2, SFXN1, SGMS1, SH3BP5, SH3D19, SIAH2, SIPA1L1, SKAP2, SLC19A2, SLC24A3, SLC25A24, SLC25A36, SLC26A2, SLC2A10, SLC35E1, SLC38A1, SLC43A2, SLC4A10, SLC6A14, SLC7A2, SLC9A2, SLK, SMCHD1,
SMIM14, SOX6, SPAG9, SPATS2L, SPG11, SPINT2, SPOP, SPPL2A, SPTSSB, SQLE, SQSTM1, SREBF2, SRGAP1, SSBP2, STARD10, STARD13, STAT1, STAT6, STC1, STC2, STK38L, STX12, SULT2B1, SUMF1, SUPT20H,
SVIL, SYDE2, SYNE2, SYT1, TACC2, TACSTD2, TAOK3, TAPBP, TBC1D5, TBC1D9, TBCE, TBCK, TENM3, TENT5A, TESK2, TEX14, TGOLN2, THOC7, TJP2, TLE5, TLK1, TM7SF2, TM7SF3, TMBIM6, TMED10,
TMED8, TMEM120B, TMEM164, TMEM205, TMEM64, TMSB10, TNPO1, TOB1, TOB2, TPT1, TRAFD1, TRMT2B, TSC22D1, TSG101, TTC28, TULP4, TXNIP, TXNRD1, UBC, UBE2H, UBE2L3, UBE3A, UBTD1, UCP2, UGCG,
UNC13B, USP48, UST, VEPH1, VGLL4, VPS13B, WASF2, WASL, WBP2, WIPF1, WIPI1, WWP2, XBP1, XIAP, XRN1, ZBTB20, ZBTB37, ZBTB41, ZDHHC17, ZFC3H1, ZKSCAN1, ZNF292, ZNF703, ZNF800, ZSWIM8

Down-regulated or lower (497):
TUBA1B TASOR2 TIAM1 ETF1 MAGI3 DENND1A DNMBP GATAD2B SMYD3 PRKAG2 HNRNPLL HSP90AA1 FGF12 MLLT10 FBXL17 NHP2 MKI67 EPS15 PRKD2 RPL15 CUEDC1 SASH1 MRTFB CCAR1 TRIO
DNM2 KIF18B SMARCA4 WEE1 GSPT1 FLNA ARHGAP11B DNAJC5 NHSL1 RNASE3 ZRANB3 SKA2 COL4A5 NCAPD2 TBC1D16 THADA GPATCH8 HS6ST3 SERPINA3 VAV2 RPS2 PPM1E PATJ ADIPOR2 SEMA3C
SULF2 EPS15L1 SIK3 MYO9A SMAD3 LUC7L CENPE FAF1 MDM2 CDK5RAP2 CPA6 DLGAP4 CNKSR3 FUS APBB2 CCSER1 NIBAN2 CMIP TOPBP1 N4BP3 ANKS1B RPL38 PFN1 CSTPP1 TUBB
SLC1A5 MAP3K20 GMDS GPATCH2 NPNT SETDB1 ITGB5 PBX3 ZNF217 NALF1 MARK3 PA2G4 MDN1 DHTKD1 BIRC6 THBS1 CERS6 PROC HECTD4 SHANK2 PHF20 SRGAP2 FBXW11 KRT18 RNGTT
BSG PDS5A TOM1L2 ATP6V0D1 WWC1 RB1 NHS RPL7L1 OSBPL1A RFWD3 SSH2 XRCC5 KPNB1 FARS2 TUBD1 DOCK1 RPL36A YWHAB PPM1G KIF4A RPL32 RNF130 RPS16 TACC1 NRIP1
RPS21 TOP2A CDCA4 LRIF1 ERRFI1 PACS1 TUBB4B TMCC1 DDX56 COL5A1 SNRPD2 VTI1A CACNG4 KATNBL1 FANCD2 PARD6B SCARB1 RAD51B NUCKS1 INTS2 RHEB RPS8 PEAK1 NECTIN2 NTN1
LMNB1 TPX2 MCM4 POLE2 CD59 KIAA1671 COP1 RBM15 ANKRD11 GNA14 EEF1A2 THSD4 ZNRF1 RPL37 RIMS2 RAB11FIP3 SMC4 TTC7A ZMYM2 NAA25 CBX1 DNAJC1 ABL2 EEF1A1 UBE2G1
SCAI ARRB1 TAB2 HSPB1 CHD4 SNX5 MEF2A SSR4 PALLD NFATC2IP PRRC2C HECW2 AGR2 MTG2 STRN3 WWOX VKORC1L1 DHX9 POLR2A SLC4A7 HDGFL3 CEP350 TAF15 JAK1 BAZ1A
MAP3K5 FAM168A RAB31 NPM1 RPL18A ZFAND3 CA8 CENPP FOXK1 EML4 PRKDC ZNF148 DEK RPS27 NRF1 SND1 RPS3 MSI2 PTK2 GIPC1 SETD5 HACD3 RAPGEF1 AREG ARL15
FMN1 CMSS1 ANLN CFAP44 RBFOX2 BCLAF1 RMND5B SUPT16H DAAM1 CELSR1 DYM LNPEP TANC2 ELF2 TRPS1 EIF3B SMARCC1 CBFA2T3 NACA MYBL2 NPRL3 GRB2 CSE1L SPIDR RPL13A
PCBP3 ZNF718 FANCC SKIL PTP4A2 DSPP FANCA UNK RPL7A NCOA3 JUP GNA12 GATAD2A WDR70 SCUBE2 SFMBT2 KDM5B UBAP2 ATP5MC1 NCAPG2 RCOR1 ABI2 RPL11 EMP2 KIF5B
IGFBP5 TAF3 CLSTN2 ENO1 PAFAH1B1 TPM4 ZMYND8 AGO2 RPL7 TNRC18 GTF2IRD1 PI4KA EZH2 MUC16 VRK1 JARID2 NSMCE2 RALY MAP3K1 MMS22L RERE TEX2 CST3 RNASE12 APPBP2
CTNNA1 PDIA4 SEPTIN9 MYO10 HM13 IGF1R PDXK NRBP1 PUS7 ZNF367 HSPD1 XPO1 CASK IARS2 BRCA2 ESYT1 RTN4RL1 NUP153 CAMK1D IDH2 BMPR2 ODF2 EIF3A ARHGAP35 GPRC5A
NUP155 GTF2I SYTL2 GDI2 APP LY6E SIPA1L3 NOP58 SOS1 DIAPH1 RHPN2 PCSK6 PRPF3 NSD2 NF1 ELOF1 MACROD2 PKM MGAT5 SYT12 ATXN10 PARD3 SCAF11 POTEF AGAP1
APLP2 ATG7 HUWE1 EPB41L2 PARN ATXN7 ABHD2 ERH PPP1R13B PTGES3 PPP4R3A TRAPPC9 NPAS3 PMEPA1 YWHAE MRTFA EEF2 RGS3 SLC7A1 PIEZO1 LDLRAD4 SMG5 GAPDH NR2F2 NFIB
BMP7 TP53 SMURF1 CDV3 NDUFAF6 SIL1 PPP6R3 TET2 KPNA2 CENPF B4GALT1 TMEM150C METTL2A EYA2 CSDE1 HACD2 RTN4 ASAP1 POLA2 POLK EIF5 SCAMP2 PSPC1 ARSG NEBL
CYRIB POLE INPP4B LPCAT1 SPRED2 SIDT1 MED12L BRIP1 TCF7L2 GSE1 RPS24 GAREM1 DOCK4 RNF24 UBTF SPATS2 TSEN2 MIS18BP1 SRSF4 LRIG1 TRIM37 IMMP2L RALGPS2 CKAP5 MRPS34
SETBP1 CHD9 CA12 COG4 DHDDS ACTG1 CXXC5 CD81 BABAM2 GAPVD1 EIF4G1 ASPM LCOR RANBP17 NUP160 PITPNC1 NR6A1 SIN3A ENOSF1 ATAD2 GRAMD1A PRR11 TTC3 ELP2 HDAC4
SFPQ NUP205 CBX5 ARID1A ZNF609 FAF2 RIPOR3 LRP1B MTHFD1 KNL1 CALM2 MICAL3 SRPK2 CHSY1 FANCI KIF11 PTPN12 UBE2D2 SAMD1 GALNT10 RPS6KA5 RPS6KB1 ITGB4 UPF2 SLC25A2
USP32 ABCC3 AOPEP ADNP ESR1 FBXO11 USP3 CLASP1 CHLSN PARG ATP9A USP34 UGDH CD151 SDK1 CCND1 ARID2 BLM TMEM178B TMEM63A PTRH2 PPM1D

Gene set: MCF7 CEDIRANIB 10UM 24H
